# BRD-K94012289_OSI-027_SKBR3_24_h_3.33_um

Organism: Homo sapiens
Source: Harmonizome dataset LINCS L1000 CMAP Signatures of Differentially Expressed Genes for Small Molecules
Set type: small molecule perturbation
Association: gene-small molecule associations by differential expression of gene following small molecule perturbation
Measurement: gene expression by L1000 assay

Increased expression (135):
- N4BP2L1 (NEDD4 binding protein 2 like 1)
- GALNT7 (polypeptide N-acetylgalactosaminyltransferase 7)
- GARRE1 (granule associated Rac and RHOG effector 1)
- SYF2 (SYF2 pre-mRNA splicing factor)
- MITF (melanocyte inducing transcription factor)
- CIRBP (cold inducible RNA binding protein)
- TFPI (tissue factor pathway inhibitor)
- DARS1 (aspartyl-tRNA synthetase 1)
- FST (follistatin)
- ST3GAL6 (ST3 beta-galactoside alpha-2,3-sialyltransferase 6)
- CDKN1C (cyclin dependent kinase inhibitor 1C)
- MYO6 (myosin VI)
- RSL1D1 (ribosomal L1 domain containing 1)
- ADRB2 (adrenoceptor beta 2)
- PLEKHA5 (pleckstrin homology domain containing A5)
- RGS10 (regulator of G protein signaling 10)
- PAPSS2 (3'-phosphoadenosine 5'-phosphosulfate synthase 2)
- PDCD4 (programmed cell death 4)
- HNMT (histamine N-methyltransferase)
- TCF7L2 (transcription factor 7 like 2)
- NBR1 (NBR1 autophagy cargo receptor)
- ALDH1A2 (aldehyde dehydrogenase 1 family member A2)
- ELF3 (E74 like ETS transcription factor 3)
- NDRG1 (N-myc downstream regulated 1)
- ITGB5 (integrin subunit beta 5)
- GLRX (glutaredoxin)
- EIF3D (eukaryotic translation initiation factor 3 subunit D)
- GOLGA8A (golgin A8 family member A)
- PARP4 (poly(ADP-ribose) polymerase family member 4)
- ALCAM (activated leukocyte cell adhesion molecule)
- DCLK1 (doublecortin like kinase 1)
- SH3YL1 (SH3 and SYLF domain containing 1)
- PLAAT4 (phospholipase A and acyltransferase 4)
- KLHDC2 (kelch domain containing 2)
- TTC17 (tetratricopeptide repeat domain 17)
- CDC42BPA (CDC42 binding protein kinase alpha)
- DLK1 (delta like non-canonical Notch ligand 1)
- ABCG1 (ATP binding cassette subfamily G member 1)
- GMPR (guanosine monophosphate reductase)
- GDF15 (growth differentiation factor 15)
- NCK2 (NCK adaptor protein 2)
- ADPRM (ADP-ribose/CDP-alcohol diphosphatase, manganese dependent)
- IMPDH2 (inosine monophosphate dehydrogenase 2)
- MXI1 (MAX interactor 1, dimerization protein)
- PEG3 (paternally expressed 3)
- CAMLG (calcium modulating ligand)
- ARMCX6 (armadillo repeat containing X-linked 6)
- MTUS1 (microtubule associated scaffold protein 1)
- CCNG2 (cyclin G2)
- MVP (major vault protein)
- MAFF (MAF bZIP transcription factor F)
- MOAP1 (modulator of apoptosis 1)
- PSD3 (pleckstrin and Sec7 domain containing 3)
- RSL24D1 (ribosomal L24 domain containing 1)
- FNBP1 (formin binding protein 1)
- AMIGO2 (adhesion molecule with Ig like domain 2)
- EIF2S3 (eukaryotic translation initiation factor 2 subunit gamma)
- CD55 (CD55 molecule (Cromer blood group))
- LUC7L3 (LUC7 like 3 pre-mRNA splicing factor)
- TMC5 (transmembrane channel like 5)
- RRAS2 (RAS related 2)
- ZNF217 (zinc finger protein 217)
- SULT1C2 (sulfotransferase family 1C member 2)
- PDP1 (pyruvate dehydrogenase phosphatase catalytic subunit 1)
- QARS
- CYTH1 (cytohesin 1)
- IRS2 (insulin receptor substrate 2)
- SMAD3 (SMAD family member 3)
- REEP5 (receptor accessory protein 5)
- MLPH (melanophilin)
- BNIP3L (BCL2 interacting protein 3 like)
- HES1 (hes family bHLH transcription factor 1)
- PLAAT3 (phospholipase A and acyltransferase 3)
- GCC2 (GRIP and coiled-coil domain containing 2)
- ANKRA2 (ankyrin repeat family A member 2)
- 1060P11.3
- SCGB2A1 (secretoglobin family 2A member 1)
- AHNAK (AHNAK nucleoprotein)
- FOXO3 (forkhead box O3)
- SPINK2 (serine peptidase inhibitor Kazal type 2)
- EEF1D (eukaryotic translation elongation factor 1 delta)
- NRIP1 (nuclear receptor interacting protein 1)
- RIOK3 (RIO kinase 3)
- NMI (N-myc and STAT interactor)
- GULP1 (GULP PTB domain containing engulfment adaptor 1)
- ZNF277 (zinc finger protein 277)
- TBC1D9 (TBC1 domain family member 9)
- CST1 (cystatin SN)
- GRB7 (growth factor receptor bound protein 7)
- MTSS1 (MTSS I-BAR domain containing 1)
- ATP5MC2 (ATP synthase membrane subunit c locus 2)
- MAN2A1 (mannosidase alpha class 2A member 1)
- ZBED5 (zinc finger BED-type containing 5)
- N4BP2L2 (NEDD4 binding protein 2 like 2)
- TXNIP (thioredoxin interacting protein)
- HNRNPA1 (heterogeneous nuclear ribonucleoprotein A1)
- LXN (latexin)
- WASL (WASP like actin nucleation promoting factor)
- CDK7 (cyclin dependent kinase 7)
- IRS1 (insulin receptor substrate 1)
- DUSP4 (dual specificity phosphatase 4)
- FXR1 (FMR1 autosomal homolog 1)
- EIF4B (eukaryotic translation initiation factor 4B)
- JMJD1C (jumonji domain containing 1C)
- WDR45 (WD repeat domain 45)
- IGBP1 (immunoglobulin binding protein 1)
- LGALS3 (galectin 3)
- ADIRF (adipogenesis regulatory factor)
- EIF3E (eukaryotic translation initiation factor 3 subunit E)
- IFI27 (interferon alpha inducible protein 27)
- CTSL (cathepsin L)
- HBP1 (HMG-box transcription factor 1)
- SNX2 (sorting nexin 2)
- PRAME (PRAME nuclear receptor transcriptional regulator)
- PCMTD2 (protein-L-isoaspartate (D-aspartate) O-methyltransferase domain containing 2)
- LAMP2 (lysosome associated membrane protein 2)
- TOMM20 (translocase of outer mitochondrial membrane 20)
- DSG2 (desmoglein 2)
- DNAJC12 (DnaJ heat shock protein family (Hsp40) member C12)
- SNHG32 (small nucleolar RNA host gene 32)
- NPIPB3 (nuclear pore complex interacting protein family member B3)
- SLC67A1 (solute carrier family 67 member 1)
- SFRP4 (secreted frizzled related protein 4)
- CLDN4 (claudin 4)
- SOX4 (SRY-box transcription factor 4)
- POLR1D (RNA polymerase I and III subunit D)
- XIST (X inactive specific transcript)
- DUSP5 (dual specificity phosphatase 5)
- RAP1GAP (RAP1 GTPase activating protein)
- RPL36 (ribosomal protein L36)
- ESR1 (estrogen receptor 1)
- TFPI2 (tissue factor pathway inhibitor 2)
- NOP53 (NOP53 ribosome biogenesis factor)
- MBNL2 (muscleblind like splicing regulator 2)
- LGALS8 (galectin 8)

Decreased expression (131):
- MARS1 (methionyl-tRNA synthetase 1)
- ALOX5 (arachidonate 5-lipoxygenase)
- TMEM47 (transmembrane protein 47)
- PLK1 (polo like kinase 1)
- AK1 (adenylate kinase 1)
- CENPA (centromere protein A)
- SMCO4 (single-pass membrane protein with coiled-coil domains 4)
- MS4A3 (membrane spanning 4-domains A3)
- RACGAP1 (Rac GTPase activating protein 1)
- PI3 (peptidase inhibitor 3)
- SLC26A2 (solute carrier family 26 member 2)
- TYMS (thymidylate synthetase)
- BMP2 (bone morphogenetic protein 2)
- ATP6V0E2 (ATPase H+ transporting V0 subunit e2)
- HMGCS2 (3-hydroxy-3-methylglutaryl-CoA synthase 2)
- IGHM (immunoglobulin heavy constant mu)
- KPNA2 (karyopherin subunit alpha 2)
- CXCL8 (C-X-C motif chemokine ligand 8)
- FKBP1A (FKBP prolyl isomerase 1A)
- HNRNPAB (heterogeneous nuclear ribonucleoprotein A/B)
- ICMT (isoprenylcysteine carboxyl methyltransferase)
- MYBL2 (MYB proto-oncogene like 2)
- DCXR (dicarbonyl and L-xylulose reductase)
- MALT1 (MALT1 paracaspase)
- PARP2 (poly(ADP-ribose) polymerase 2)
- JCHAIN (joining chain of multimeric IgA and IgM)
- TPX2 (TPX2 microtubule nucleation factor)
- H2AZ1 (H2A.Z variant histone 1)
- AURKA (aurora kinase A)
- HSPA1A (heat shock protein family A (Hsp70) member 1A)
- IDI1 (isopentenyl-diphosphate delta isomerase 1)
- ARPC5L (actin related protein 2/3 complex subunit 5 like)
- PRPS1 (phosphoribosyl pyrophosphate synthetase 1)
- TUBB4B (tubulin beta 4B class IVb)
- HACD3 (3-hydroxyacyl-CoA dehydratase 3)
- TRA2B (transformer 2 beta homolog)
- NCAM1 (neural cell adhesion molecule 1)
- PCNA (proliferating cell nuclear antigen)
- PHGDH (phosphoglycerate dehydrogenase)
- RRM2 (ribonucleotide reductase regulatory subunit M2)
- KRT6B (keratin 6B)
- NME1 (NME/NM23 nucleoside diphosphate kinase 1)
- JPT1 (Jupiter microtubule associated homolog 1)
- RFX5 (regulatory factor X5)
- LYZ (lysozyme)
- MCM10 (minichromosome maintenance 10 replication initiation factor)
- CRELD2 (CRELD disulfide isomerase 2)
- RAB5IF (RAB5 interacting factor)
- DTL (denticleless E3 ubiquitin protein ligase adapter)
- CDKN3 (cyclin dependent kinase inhibitor 3)
- SCD (stearoyl-CoA desaturase)
- POSTN (periostin)
- AURKB (aurora kinase B)
- CXCL13 (C-X-C motif chemokine ligand 13)
- ITGAE (integrin subunit alpha E)
- CCNA2 (cyclin A2)
- TFRC (transferrin receptor)
- TUBG1 (tubulin gamma 1)
- TPSAB1 (tryptase alpha/beta 1)
- CALR (calreticulin)
- CDK1 (cyclin dependent kinase 1)
- TMEM45A (transmembrane protein 45A)
- COTL1 (coactosin like F-actin binding protein 1)
- HIGD1A (HIG1 hypoxia inducible domain family member 1A)
- CKAP4 (cytoskeleton associated protein 4)
- LRRC59 (leucine rich repeat containing 59)
- GPM6B (glycoprotein M6B)
- IL1R2 (interleukin 1 receptor type 2)
- DHCR24 (24-dehydrocholesterol reductase)
- FKBP5 (FKBP prolyl isomerase 5)
- COL1A2 (collagen type I alpha 2 chain)
- PSMB3 (proteasome 20S subunit beta 3)
- NXT1 (nuclear transport factor 2 like export factor 1)
- CXCL9 (C-X-C motif chemokine ligand 9)
- ID1 (inhibitor of DNA binding 1)
- LMO4 (LIM domain only 4)
- IGKC (immunoglobulin kappa constant)
- SLPI (secretory leukocyte peptidase inhibitor)
- S100A2 (S100 calcium binding protein A2)
- CDC25A (cell division cycle 25A)
- UBE2S (ubiquitin conjugating enzyme E2 S)
- MYCBP (MYC binding protein)
- CKS1B (CDC28 protein kinase regulatory subunit 1B)
- SNRPA1 (small nuclear ribonucleoprotein polypeptide A')
- ATAD2 (ATPase family AAA domain containing 2)
- TSPAN13 (tetraspanin 13)
- NSFL1C (NSFL1 cofactor)
- SNRPB (small nuclear ribonucleoprotein polypeptides B and B1)
- ZWINT (ZW10 interacting kinetochore protein)
- CKLF (chemokine like factor)
- PSMD10 (proteasome 26S subunit, non-ATPase 10)
- GINS1 (GINS complex subunit 1)
- IFRD2 (interferon related developmental regulator 2)
- STMN1 (stathmin 1)
- SPRR1A (small proline rich protein 1A)
- DCK (deoxycytidine kinase)
- TUBA4A (tubulin alpha 4a)
- CDCA3 (cell division cycle associated 3)
- FRZB (frizzled related protein)
- PRKCB (protein kinase C beta)
- POU2AF1 (POU class 2 homeobox associating factor 1)
- IGKV1-5 (immunoglobulin kappa variable 1-5)
- FGFR3 (fibroblast growth factor receptor 3)
- CTPS1 (CTP synthase 1)
- BIRC5 (baculoviral IAP repeat containing 5)
- SDF2L1 (stromal cell derived factor 2 like 1)
- PTGDS (prostaglandin D2 synthase)
- CALB2 (calbindin 2)
- PBK (PDZ binding kinase)
- LBR (lamin B receptor)
- TCL1A (TCL1 family AKT coactivator A)
- CENPU (centromere protein U)
- S100A9 (S100 calcium binding protein A9)
- SRM (spermidine synthase)
- H2AX (H2A.X variant histone)
- FEN1 (flap structure-specific endonuclease 1)
- GALNT14 (polypeptide N-acetylgalactosaminyltransferase 14)
- SPARC (secreted protein acidic and cysteine rich)
- RDH11 (retinol dehydrogenase 11)
- CKS2 (CDC28 protein kinase regulatory subunit 2)
- NOP56 (NOP56 ribonucleoprotein)
- GOLT1B (golgi transport 1B)
- CXCL1 (C-X-C motif chemokine ligand 1)
- GINS2 (GINS complex subunit 2)
- TMPO (thymopoietin)
- ABAT (4-aminobutyrate aminotransferase)
- GGH (gamma-glutamyl hydrolase)
- LMO3 (LIM domain only 3)
- TRAPPC3 (trafficking protein particle complex subunit 3)
- IGL (immunoglobulin lambda locus)
- CDKN2C (cyclin dependent kinase inhibitor 2C)
